Organism: Homo sapiens
Source: Enrichr library RNAseq Automatic GEO Signatures Human
Set type: genes differentially expressed between conditions of a GEO RNA-seq study

Up-regulated or higher (250):
RUNX1, PNMT, KCNJ11, CNTNAP2, ATP10A, KDM4B, RADIL, PDZK1IP1, HERC6, ZNG1E, PXDC1, PLCH2, RET, CST9, KCND3, DUSP6, APBB2, TSC22D3, GP2, CYP4F8, CRY2, DTX2, RANBP3L, SFXN5, SCML2P1,
ELOVL5, B4GALNT3, RAB11FIP1, ZNF737, NELL2, ASRGL1, ARHGEF37, SIDT2, DNAH11, SPAG16, SUN1, ACACA, PLEKHD1, CLDN8, FBXL16, SEC14L2, EMX1, ACAA1, ZNF275, HLA-B, CYP4Z2P, SLC25A18, KIF16B, SLC44A4, GSTM4,
KLHL5, MBOAT1, TUBB2A, CTSE, PTPRM, HIPK2, S100P, MAB21L4, FKBP5, DNHD1, TBC1D2, APOD, TPD52, C19orf48P, TRIL, IQGAP2, SLC38A1, ATP12A, CRYBG1, CAPN13, SCGB1A1, PTPRN2, TSKU, SDR16C5, BAIAP3,
KLK2, SASH1, GINS2, FASN, CEL, MNMIP1, MBP, CIAO3, PLA2G4F, GLUL, CDCA7L, LBH, MCCC2, SLC4A11, VWA5A, CNN2, THEMIS2, USP54, OTULINL, TCIM, PRR15, EBF4, SNTG2, FIG4, ACSL1,
ARMC12, RRP7BP, ADCY2, DBI, ALCAM, CMTM3, FBLIM1, BTC, IDI1, DIRAS2, ACSS2, KLK1, ZNF69, RERE, PRAG1, ARHGEF28, ALDH1A3, H2AC8, GASK1B, PTPRT, ROBO3, POT1, PTH2R, MAPK8IP1, CHST12,
AHNAK, MTSS1, KCNS3, AFF3, GAA, TFPI2, TMEM150C, CEBPD, CAMKK2, AKR7A3, TAFA5, LYPD3, TACSTD2, CREB3L1, PARM1, AZGP1, ABCA1, AQP3, ZFAT, ARHGAP26, INSR, RALGAPA2, NEURL1, PEG10, ITPRID2,
FSCN1, MTARC2, MUCL1, SLC4A8, DIO2, SORD, PLAT, TRIB1, MAOA, C1orf116, WASF1, PLA2G2A, SLC43A3, MYO1C, EVA1B, THBS1, MOGAT2, C2orf72, CD9, HOPX, SRC, CABYR, SERHL2, AACS, PARP12,
TMEM229B, NTAN1, PNLIPRP3, PDGFC, EPS8L1, RDH13, SLC44A2, H1-2, KRT80, TINCR, GSTM3, PPM1K, TMC5, VWF, CCND1, RASGEF1A, CAMK2D, TGFA, DTX2P1, AZGP1P1, CYP4F12, MEGF10, LARGE2, LMO7, SCYL1,
TMTC2, SREBF1, GGT7, BCL6, SLC39A8, SDC1, SOD3, EAF2, PPP3CA, FGFR2, CROT, WNK2, KIF26B, ACOX3, VIPR2, ANO1, VSIG10L, A2ML1, ANO5, PIP, CCDC136, ACSF2, PPFIA3, SHC2, SLC5A6,
KRT85, MALT1, GPRC5A, FLRT3, ATP6V0A4, SCD, SPTSSB, SLITRK4, ABHD12, CRAT, SORD2P, NIBAN1, DEPTOR, VWFP1, HMGCS2, ST6GALNAC1, SNX3, TIFA, GPRC5C, BCL2L1, ABCC6P1, STEAP4, GPCPD1, ALDH4A1, TYMP

Down-regulated or lower (250):
SEMA5B, MMP16, MYH10, PECR, STC2, LMO4, MXI1, SH3BP5, MIR1915HG, ARL4A, GGCT, SAT1, IGFBP3, TNFAIP2, ABCC2, DEFB1, KLHL3, PDE3B, MXRA5, CLTCL1, ARHGAP24, MID1, ID1, ACACB, CITED2,
TXLNB, FAM178B, INPP5J, MCOLN3, HADHB, DCLK1, CNNM4, TFF2, RNF2, OLFM4, SLC27A2, PHLDA1, TENT5A, OLFML2A, SLC1A2, NAV2, FRMD4A, STS, OVCH1, COL5A1, GABRP, FUCA1, SMAD6, HSPA8, TNFRSF11A,
TMEM106C, RASA3, EEIG2, SLC6A6, CRABP1, SPRING1, EXO1, LYPD6B, MTURN, AP3S1, WNT11, CYFIP2, GCNT1, DENND5A, CRISP3, CAMK1D, ADAM19, DNER, UST, JAG1, ADGRG6, ADAMTS15, UNC5B, CDH3, TGFBR1,
SUSD4, RCN1P2, PARP8, ZNRF2, PLCD4, PDLIM5, ATP11A, BPIFB1, EXOC3L4, SFMBT2, COX6C, HS6ST2, S100A6, ZNF185, HLA-DMA, RP11-61L23.2, TRABD2A, EGFR, EPB41, KMO, ELF5, HUNK, TRAK2, FOLR1, LRRN1,
PGAP1, CDK6, MTMR11, CHST10, GOLIM4, KALRN, LGALS3BP, LOXL3, KIF18A, IGFBP2, TSPAN1, LRATD1, MEX3A, OTUD6B, PIP4P2, WWOX, NR1D2, ARID5A, PLTP, AOC1, CPB1, LHX1, ECM1, FAM13A, CTSF,
HOMER1, FBXO17, B3GALNT1, GREP1, ARMC9, OAZ3, TCAF2, MTCL1, BMPR1B, MOCOS, ARK2C, ITGA5, ANP32E, CLU, PCP4L1, HTATSF1, LHFPL2, GLI3, CTSV, NFE2L3, LPCAT1, KLHL13, TFF1, RAB38, AMIGO2,
PDGFD, PLBD1, PAM, PKD2, CD36, RNF145, RP5-1187M17.10, QSOX2, ANKEF1, TIPE3, PHACTR1, MAN2A1, NYNRIN, CLEC3A, CYP4Z1, CNIH4, RPRM, GRIK3, PRCP, ENDOU, VTCN1, SLCO4A1, PDE4B, KYNU, NPR3,
PER3, FAR2P2, BCL2, CRISP2, UNC5C, ATP2B4, PFKM, PITX2, SEMA4C, TSPAN12, NFATC4, AC013461.1, GATA5, SGCB, OXCT1, MYO1B, ICOSLG, PCED1B, ELOVL6, DLX3, KCNC4, SNAP25, GLP1R, TMTC1, PTGFRN,
THRB, RP11-339B21.8, AGPAT5, PTGER3, BLMH, EFNA5, ARHGEF6, EVA1A, ITGB1, DOK1, CPNE3, JDP2, PKP2, PRDX6, AQP4, NAV1, SACK1B, BMP7, LGALSL, FOXD1, OBSL1, SLC16A9, HLA-DQB1, GPRIN3, EFEMP1,
STC1, KCTD6, MAPK4, SCUBE3, DBNDD2, NCAM2, NUDT3, ACKR3, HDDC2, CTSC, CLCA2, RASL11B, EFNB2, EPAS1, ANGPTL4, ID2, BAG2, ID3, RCN1, TMPRSS3, NUCB2, MGP, PID1, HELLS, THBS3

Gene list: Dihydrotestosterone Dht Hci-009 Pdxs GSE152246 1
Study: GSE152246
